Organism: Homo sapiens
Source: Harmonizome dataset Tahoe Therapeutics Tahoe 100M Perturbation Atlas
Set type: drug perturbation
Association: gene-drug perturbation associations by differential expression of gene following drug perturbation
Measurement: gene expression by RNA-seq

Increased expression (100):
HSP90AB1, GOLGA4, CCNL1, POTEF, PRRC2C, SPAG9, ANKRD11, RUNX1, RAB7A, DST, NPM1, KMT2C, RTN4, WAC, RAD23B, HNRNPA1, BIRC3, HSP90AA1, ZFAND3, SET, PALM2AKAP2, DTNA, MATR3, SPTBN1, HNRNPA2B1,
HIVEP2, RBM39, CTNNA1, B2M, ANXA1, NUP58, KIF5B, POLR2A, HSPA9, RPS3, RASAL2, MYL6, PSME4, MBNL1, OGA, DNAJC5, MPRIP, SAMD4A, FXR1, KDM2A, RPL23, CASC3, SEC23A, PTMA, PKM,
ERC1, DGKD, SRPK2, EEF1G, TPM3, RB1CC1, ARID2, APBB2, TXNRD1, PPP1R15A, CTNNB1, MYH9, HUWE1, ABTB2, PTBP2, SLC2A3, STK24, ACSL3, SEC24A, YWHAZ, RPL26, TOP1, LMO7, DDX42, QKI,
TAOK1, GORASP2, SNX1, IWS1, HNRNPDL, DHX9, SRRM1, NR3C1, COPA, BBX, CTNNAL1, EEF2, SAFB2, SMURF1, HNRNPM, UBE2G1, CALR, NKTR, SMAP1, PHC3, CALM2, SLTM, UBE3A, DHX15, TPX2

Decreased expression (100):
GAPDH LDHA PHLDB2 IGFBP3 PLOD2 SMYD3 TPT1 OSMR ERRFI1 NEDD4 SEMA4B LOC112694756 NT5E DNER PITPNC1 TM4SF1 MKLN1 ITGA2 AP2B1 BASP1 SEMA3C VIM GNAS ZC3HAV1 CENPP
ATM IMMP2L KHDRBS1 TMSB10 TGFBR2 NIPBL PDE8A ESF1 TTC28 ERC2 TBC1D8 CLASP2 NCEH1 P4HA1 PRH1 CALM1 UTRN PGK1 DSCAM TCF25 BIRC2 PPP2CA ANKIB1 TMEM123 LRRC49
ZBTB44 IFIH1 BPTF ARHGEF28 SH3KBP1 TBC1D5 PPFIA1 BRCA1 IFIT2 BSG ADGRG6 SLC30A9 H3-3B IGF2 TAPBP FBXL7 DDX5 ETV1 EFNA5 FLNB IL1RAP DEK NDRG1 PCLO EPN2
AVL9 NALCN FAF2 REV3L RIGI FMNL2 FER PNRC1 PARP4 IFIT3 SMAD3 RPL30 NFKBIZ FKBP10 PRELID2 STX8 AEBP2 PDE4D CLIP1 FBXL2 YWHAB RPL6 NUCKS1 PYGL GPC6

Gene set: Lucanthone_SW 1271
Lucanthone perturbation in SW 1271 cell line (Tahoe Therapeutics)
